Organism: Homo sapiens
Source: Harmonizome dataset LINCS L1000 CMAP CRISPR Knockout Consensus Signatures
Set type: gene perturbation
Association: gene-gene associations by differential expression of gene A following perturbation of gene B
Measurement: gene expression by L1000 assay

Increased expression (250):
HSPA1A, CHAC1, KLF2, STC2, AKAP12, DYNLL1, CXCL8, COL11A1, THBS2, TWIST1, ZIC1, TSPYL5, PPP1R15A, PLS3, TNFAIP6, PNMA2, AKR1C2, SULT1C2, TUBB2B, SERPINB2, BAMBI, CCL20, SGCE, DAPK1, KLF9,
CEMIP, OLFML2A, INHBA, FMO1, PIEZO2, SUPV3L1, TMEM176A, DACT1, TOX, ALB, AKR1B1, SPRY2, TMEM176B, IFRD1, ATF3, CEBPG, LOX, IFRD2, DDIT3, SCG5, CALB1, SLC38A1, TIMP2, DCN, FOSL1,
AK1, FTH1, BEX1, TNIP1, FXR1, DHRS2, ADAMTS5, POSTN, NOX4, CAPRIN2, EGR1, MAL, UCHL1, SLC39A14, CX3CR1, TES, HMOX1, CEL, PITX3, ARHGEF2, GPR137B, IFI27, XIC, STK10, PPIF,
TIPARP, TXNDC9, TNFRSF10B, SARS1, SNAI2, ASNS, YARS1, IL6, RRAGD, LRRC15, DNAJB2, GPX2, HDAC9, IL32, APBB2, CMAHP, MX2, MVP, GPC3, RIPOR2, NEAT1, ALDH1A1, PLBD1, FOSB, DNAJB1,
KRAS, PDE4DIP, ABAT, HSPA6, JUNB, ITPR3, MARCKS, G0S2, P4HA2, MX1, ZNF91, CHST2, BEX4, MME, PPP1R3C, CDKN1A, CXCL12, AKR1C1, TNNC1, ZFAND5, RGS4, EXT1, BBX, HSPH1, TRIB3,
PIK3C3, TCTA, AOX1, TIMM9, SYNE3, GADD45A, COL9A2, PHLDA1, PEG10, ARMCX1, SYT11, BHMT2, BCAT1, GLS, MYBPC1, PENK, GCH1, CHIC2, F3, KLF4, DKK1, DUSP6, GLDC, FUT8, MAFF,
FADS3, LOXL2, DSG2, HSPB1, CACNA1A, SPATA20, CRISPLD2, MBL2, C2CD5, ZNF423, PROM1, PDGFRL, RUNX1, AP1S2, HSPA2, VEGFC, GAS7, KLHL41, RNF128, DRAP1, BAG3, TFPI2, COL16A1, JMJD6, NR1D2,
NFIL3, ZSCAN18, TNFAIP3, CRYAB, SLC18A1, FGF1, SEMA5A, SLC7A1, UPP1, ANK2, RCAN1, TRIM22, NAB1, KLF6, CDH2, ROBO1, THBS4, DDIT4, MIR22HG, RHOBTB1, MFAP2, MCM2, SYNE1, MFAP3L, ECM2,
CXCL2, CREB1, ICAM2, KRT7, MBNL2, PLXNC1, IL1A, ZC3H12A, ITGAM, ADAM12, PLLP, SGK1, YTHDF1, SLC67A1, AIM2, LY96, PAH, SFRP4, OSBPL9, SOCS2, CNTN1, AKR1C3, H2AC6, KDM6B, PTN,
KRT14, ABCA1, AEBP1, ASAP2, GOT1, POLR2D, PXDC1, PCSK1N, PIK3CD, SNX7, ABLIM1, BTF3P11, LARP6, MAPK6, STK39, CFB, KIF1A, IARS1, CTSL, MFAP5, FYN, INHBE, VNN2, ATF4, IFIT5

Decreased expression (249):
MAP7, AQP3, OLFM4, HOPX, RARRES1, FOXF1, LSM5, SKIC8, JCHAIN, SCGB1D2, CHKB, TFF3, CPA3, CD9, MEIS1, CFD, DEGS1, MAP3K5, SCGB2A2, MSX1, NFIB, PCNA, CLU, WFDC1, TMEM158,
TNC, E2F2, NUSAP1, TGM2, AGR2, SLC24A3, ST6GAL1, SORD, PPP3CA, TFF1, CEACAM5, TSPAN13, DHRS11, AKAP7, PBX1, MPZL2, NPY1R, PRDX2, ESR1, MMP7, MMP12, OLFM1, CYTL1, HMGB3, SH3BGRL,
KIF20A, RAB25, IFITM1, ZW10, PLK1, MYH11, COL4A6, DEFA5, ACP3, TBX3, SPTSSA, GPM6A, WASHC4, DMBT1, COL4A5, PMP22, MS4A3, ACTG2, CALD1, GABRE, XK, ST6GALNAC5, CCND2, NCAPD3, MRTFB,
GREB1, PCLAF, TACC1, DNAJC12, PLA2G2A, DES, CRIP1, CPS1, ALOX5AP, DPY19L1, FASN, SLPI, NTS, CETN2, TIMELESS, HSD11B1, MUC2, ADIRF, C7, CDC42EP4, CRYBG1, CELSR1, RPS6KA5, DEFA6, MAOA,
GATA2, MAP2K6, SLC12A2, CLCA1, PDE2A, RAB4A, SI, EPHB2, TYMS, OIP5, SFTPC, KLK2, ORC1, CXADR, AOC3, TCIM, COXFA4, NDUFB6, EPPK1, LEF1, DHCR7, KLHL23, NR2F2, NELL2, ICMT,
TPSAB1, FOXA1, KRT20, CNR1, CALML4, SLC39A6, ASF1B, IGFBP5, NR2F1, EGLN3, TMPRSS2, PLTP, CHST1, SHC1, CTSC, RAMP1, DSTN, PPA2, SFTPA2, ATP1B3, NME4, TST, SPON1, ACAD8, THYN1,
DPYSL3, CPOX, LRIG1, CEACAM6, BCL11A, RNF43, CRIP2, KLK3, ZNF185, NOX1, SYNE2, CTSW, HADHA, CHPT1, CRKL, CACNB2, RRM2, SFTPB, SSR4, NPTXR, CCL21, GRHL2, KCND3, AMIGO2, SLC6A8,
SPC25, LMNB1, GGCT, TUBGCP5, DDHD2, MEX3D, LAMA5, HOXB6, SORL1, GRB14, TBL1XR1, SLC44A4, A2M, UBE2C, DEFB1, REG3A, CST7, HOXB13, HINT1, LMOD1, RDH11, VSNL1, PLA2G12A, SRP72, NRGN,
EHF, FGFR2, IGFBP2, PRKCB, GUCY2C, FLNA, SRGN, SCNN1A, TFDP1, DNASE1L3, UGT2B17, RPS26, GANAB, ALOX5, CASP7, SLC25A5, NPTX1, SPARCL1, TDP1, ANXA6, SPDEF, PDLIM3, ACYP2, FABP1, STOM,
HDHD5, H2AZ2, HGF, SUB1, COL4A2, PMEPA1, RFC5, SRD5A1, MGP, CARTPT, MPO, CENPU, HMGN5, PRKAG2, NUP85, GTF2H2B, SSR3, SLC26A3, DYNLT3, ANKS1B, ITGA7, MGST3, SCGB2A1, NR5A2

Set: PFKFB3
6-phosphofructo-2-kinase/fructose-2,6-biphosphatase 3.  (NCBI Entrez Gene Database, 5209)
Link: https://ncbi.nlm.nih.gov/gene/5209
